Gene list: BRD-K93788137_PF-431396_BT20_3_h_1.11_um
Species: Homo sapiens
Database: Harmonizome dataset LINCS L1000 CMAP Signatures of Differentially Expressed Genes for Small Molecules
Set type: small molecule perturbation
Association: gene-small molecule associations by differential expression of gene following small molecule perturbation
Measurement: gene expression by L1000 assay

Increased expression (32):
1060P11.3 ABCA8 ADRB2 CD36 CXCR4 DCXR DLK1 DUSP1 ELF3 ENPP2 FABP5 FGFR3 IFI27 JUN KRT5 LEF1 MME NDRG1 PTGDS RCN1 SCGB1D2 SCGB2A1 SERPINA1 SERPINB13 SERPINB3
SERPINB4 SLC4A4 SPON2 TCN1 TFF3 TUSC3 WFDC1

Decreased expression (7):
- RBPMS (RNA binding protein, mRNA processing factor)
- ST6GAL1 (ST6 beta-galactoside alpha-2,6-sialyltransferase 1)
- AURKA (aurora kinase A)
- EFEMP1 (EGF-like fibulin extracellular matrix protein 1)
- VGLL1 (vestigial like family member 1)
- PLAAT3 (phospholipase A and acyltransferase 3)
- OPN3 (opsin 3)
